Cell-essential genes in M059K
Homo sapiens, BioGRID ORCS

To identify gene hits at an FDR < 0.05, ORCS estimated FDRs for the CERES Avana dataset using customized gold-standard positive and negative sets of genes. The custom positive set included genes essential in at least 90% of cell lines in both the CERES Avana dataset (PMID:29083409) and the 10 lines included in Bertomeu et al. (PMID:29038160). The custom negative set included genes essential in zero cell lines from one of the two datasets and in <=10% of the other dataset.

Cells: M059K (Cancer Cell Line)
Setup: Timecourse, 21 Days
Phenotype: cell proliferation
Library: Avana (CRISPRn, knockout, Cas9)
Format: Pool, negative selection
Genes scored: 17670
Analysis: CERES
Hit criterion: Score.2 (FDR) < 0.05
Study: Meyers RM (2017), PMID 29083409

Hits (1884):
PSMB3, CHAF1B, PSMA1, SOD1, ORC6, SNRPD1, GINS2, ANKLE2, RRM2, EEF2, POLR2L, POLR3A, SARS1, FARSB, RPS20, VCP, UTP4, PSMA6, SMU1, PRPF19, YARS1, UBL5, PSMD14, INTS11, DHX37,
RUVBL1, GUK1, ESPL1, GINS1, TUBGCP2, PSMA3, PDRG1, PUF60, LTO1, RPS29, PSMA2, SNRPF, PSMD7, EIF2S1, RPL23, DTYMK, ETF1, CDC45, RAN, DYNLRB1, PRELID1, RPS11, CCT4, TBC1D3C, POLR2A,
LUC7L3, RPL12, DDB1, CDK1, VPS25, CCT3, PAFAH1B1, POLR2E, CDC27, RACK1, RPS6, SS18L2, KPNB1, SRSF2, RPL8, COPA, RNGTT, SNAPC1, SF3A1, MED11, TRNT1, AARS1, RPL37, INTS3, PSMA5,
ALG11, NSF, SNRPA1, DBR1, PCBP2, WBP11, SBDS, RPL11, TXNL4A, WEE1, TARS1, PSMD4, POLR2B, RFC3, RRM1, DDX55, DNAJC17, NEDD8, RPL32, CDC123, CDC20, PHF5A, BUD31, MAK16, POLR1C,
POLR2J, SYS1, SF3B4, EIF3A, NUP93, HNRNPK, TOP2A, LSM2, NIP7, MASTL, RPL4, DYNC1H1, COPB2, RPS9, PRPF8, MYC, RPL9, DDX56, SNRNP200, PSMB4, ANAPC11, INTS9, COPG1, WDR43, SF1,
SNRPB, CDC23, COPS6, RPS19, ATP1A1, KIF11, NCBP2, RPL27, POLR1A, HSPA9, TUBB, FAU, NUDT21, POLR3B, DUT, KARS1, CDC16, RPL7, BUB3, DDX10, BUD23, POLR2I, PPWD1, NUF2, NARS1,
BIRC5, NCAPG, ZPR1, RSL24D1, CHMP6, PSMG4, KIF18A, NHLRC2, DDX49, TTC27, RABGGTB, NOP2, MED30, NOP58, UBTF, OSGEP, RNPC3, POLD3, CNOT3, MMS22L, COPS5, CDT1, SRSF7, ATP6V0C, SEC61A1,
RPL14, CLNS1A, AURKB, TRAPPC1, DAD1, PMPCA, RPL13, XAB2, PSMB5, SMC2, POLE2, RRP12, PRIM1, SNRPD2, SUPT6H, SRSF3, YKT6, PSMB2, RPL10A, TRMT112, RPS16, PRPF31, RPS13, DONSON, RPL19,
EIF4A1, SAE1, RAE1, SNU13, PFDN2, ARL2, ACTR1A, CSE1L, RPAIN, COPB1, RPLP2, RPL18, NEDD1, PSMA4, PCNA, PLK1, RPA1, PELP1, CWC22, TXN, NELFB, EIF3CL, CDC7, CSNK2B, LONP1,
PPP2R1A, PSMD3, ANAPC2, CHMP2A, ECT2, CDK7, ATP2A2, CLTC, DYNC1I2, GPN2, CDCA8, CIAO3, MCM7, ACTL6A, CFAP298, SRP14, PFN1, PRPF38A, EXOSC8, SNRPG, TONSL, MED26, DHX8, UTP15, DPAGT1,
ATP6V1B2, RBM22, RFC2, RPL5, RPS24, PRPF6, YJU2, WDHD1, TRAPPC3, POLR3K, SPOUT1, POP5, TIMELESS, CDC42, TAF6, LYRM4, CKAP5, WDR55, DDX54, EIF2B2, RPL3, PPP1R12A, LRR1, SF3B3, CHD4,
HDAC3, RPL18A, NFS1, RPS8, XRCC6, CDK9, XPO1, GGPS1, MTBP, SNW1, SNAPC5, NCAPD3, ZMAT2, ISCU, CCNA2, SRSF1, SRP54, SPC24, TRRAP, NOC4L, ECD, DHDDS, NUP133, GPN1, RBM25,
NOL10, TSR1, EIF3G, U2AF1, MCM2, DTL, RBM8A, TAF1C, PRMT1, POLE, PTK2, U2AF2, RUVBL2, SNRNP35, HAUS1, SDE2, SRBD1, NUTF2, CDC6, PSMA7, SNRNP27, PRC1, MCM5, GTF2B, RPS3,
RCC1, FBL, POLR3H, SF3B5, IMP4, RPS17, HEATR1, NAA50, DCTN5, AURKA, GSPT1, BUB1B, NMD3, TICRR, CTCF, MTOR, HNRNPC, WDR75, RPL38, PPP1R8, CHMP4B, WDR18, RPL37A, CDC5L, PSMC5,
INTS1, METTL16, POLR1B, TRIAP1, WDR73, NPLOC4, NOC3L, RPL26, INTS6, SBNO1, SKP2, ACTR2, RABGGTA, EIF5, TUT1, DDX47, AFG2B, LETM1, MED4, TBC1D3H, PSMD13, H3C15, CARS1, CCT2, CDCA5,
CIAO1, TANGO6, POLD1, TIMM10, POLR2G, THOC7, PSMC3, VARS1, WDR12, PCBP1, ATP6V1F, ANAPC1, BCL2L1, ANAPC4, CHEK1, LSM7, TPX2, ZNF830, RPS15A, PWP2, DDX42, PKMYT1, WDR74, PDCD11, BRF2,
DDX41, NUS1, EXOSC6, SRP68, GINS3, RPS15, PRPF38B, INTS5, WDR77, CLP1, SEC13, GTF3A, MARS1, RACGAP1, SMN2, RPL24, URB1, SF3A2, RPP21, PMPCB, DNAAF10, SSU72, CENPN, YARS2, SNAPC2,
NCAPG2, HMGCS1, NACA, RNMT, SLC7A6OS, RANGAP1, SF3B1, DNM2, NCBP1, RPP40, SLC39A7, RRS1, TAF5, PSMD11, NOL9, TSEN54, SNRPE, NOP56, LSM8, DCTN6, TMA16, MVK, SNRNP70, GTPBP4, WDR3,
NUP62, ALG2, PDCD2, HNRNPH1, IARS1, ABCE1, SRSF11, AIRIM, EIF1AD, EIF3E, UBR4, RPL31, USP36, MAT2A, MED8, PPP1R2, NOP10, NLE1, TBCB, ISY1, CRNKL1, UTP20, MTREX, TRAPPC11, VMP1,
FCF1, BMS1, GINS4, WDR5, NVL, HSPA5, RPS27A, NUP43, BRD4, RPS5, TOMM22, NUP85, FERMT2, CENPW, SFSWAP, KIN, MIS18BP1, SNRNP25, GPS1, RPA3, TCP1, LSM6, SPC25, RPAP1, SAP30BP,
PHB2, RPLP0, PAK1IP1, RBM19, ERH, RPL23A, EXOSC4, EIF2B3, NUP205, CEBPZ, TARDBP, NAE1, PHB1, CPSF4, CCT8, PTPN23, TOPBP1, PABPC1, IARS2, NAA15, SMC3, SCFD1, RPS28, PRPF40A, HSPD1,
EIF4A3, CTDP1, CIAO2B, COPS8, CRCP, AHCTF1, ALDOA, RPL7A, SNAPC3, HAUS5, PCID2, RBM48, ILF3, RBM39, INTS4, CPSF2, SNAP23, SNRPB2, TRAIP, GAPDH, DMAP1, SLU7, SF3A3, ATP6V1A, PSMD6,
PSMC6, NSA2, GPN3, PSMD2, MAD2L2, GRB2, USPL1, YEATS2, RPS14, RFC5, CHCHD4, SART3, TNPO3, TRAPPC4, WDR82, TOP3A, POLR2C, CCT6A, RBM14, MED22, MCM4, TINF2, NRDE2, SUPT5H, NCAPH2,
TUBG1, QARS1, GTF2E2, DARS1, RPL36, ARCN1, SF3B2, POLR3F, SGO1, NIFK, GEMIN5, KANSL3, EIF3B, KCMF1, RPS18, FEN1, SUPT16H, CHERP, UFD1, PGD, EEF1A1, RAD21, GTF2E1, PPP1R10, BRIX1,
INTS8, RPL17, SMNDC1, POLR2F, PABPN1, SRRM1, POLR2D, RPL35, NRF1, GEMIN6, BYSL, UTP18, COPZ1, FOXD4, COPS3, TBCD, RMP64, TAMM41, ZNHIT2, EFTUD2, PPAN, WARS1, SRP72, XRN2, RRP7A,
KIF23, USP5, HNRNPL, CCNK, TFDP1, PREB, SRSF10, HARS1, INCENP, CPSF3, MED17, COG3, KRR1, PFDN6, PMF1, RPA2, NUP107, ZMAT5, TTK, IMP3, VPS28, EIF6, TMED7, UBE2M, GTF2A2,
SSRP1, MDN1, UFM1, EIF3D, CHMP5, DCTN2, FNTB, CPSF1, NDOR1, GMPPB, PES1, TOMM40, VIRMA, TERF2, PSMD1, TMEM258, SNUPN, SPCS3, PPP4C, BOP1, PPIL4, PPA1, GNB1L, RPP30, DDX11,
ZBTB11, BRCA1, DHX15, STX18, MRTO4, INTS7, SHQ1, SMC6, LSM5, CTNNBL1, GNL2, EPRS1, TLN1, RPS7, PAXBP1, NOP16, CHAF1A, CENPK, STX5, HYOU1, SFPQ, PCF11, UBE2I, RPN1, EXOSC5,
CDC73, DPH3, PRPF4, NXF1, EIF3H, RPL6, SACM1L, MMS19, DHX33, EIF2B1, UTP3, RPS25, RPTOR, UBE2N, DDX23, POLR1E, CUL1, POP1, ELAC2, MSTO1, HNRNPU, IK, SKA3, SMG1, NDC80,
INTS2, KRI1, HSPE1, RSL1D1, CDAN1, PGS1, SENP6, EIF3I, CHMP3, RPAP2, GBF1, EXOSC2, RBBP8, UPF1, SEM1, CENATAC, SEPSECS, COPE, MED6, LSM4, HINFP, PRMT5, UBA2, PSMB7, H2BC11,
AFG3L2, LARS1, AQR, ALG1, TGS1, RAC1, CCDC86, GARS1, CNIH4, NAPA, EIF4E, CIAPIN1, TBCA, ATP6V0B, SEC61G, THOC1, ALG14, ARMC7, YPEL5, UBA3, GOSR2, SON, IFITM3, GRPEL1, UBC,
TAF7, BORA, NOC2L, MNAT1, GTF2H4, PSTK, RPL27A, RPP14, MIS18A, SYF2, RPS3A, ZNF207, CCNH, SRF, TRAPPC8, VPS13D, ATP6V1E1, POLD2, MCM3AP, RBBP5, INTS15, GEMIN4, PWP1, PPP2CA, ATP6V1G1,
CTDNEP1, SNIP1, POLA2, UPF2, SEPHS2, TUBGCP3, PNO1, RPS2, ARIH1, ZC3H8, NOP14, RPS12, GRWD1, SAP18, POLR1F, RRN3, LSM3, PSMB6, SRP9, MCM6, ELP3, BANF1, SMG6, NCKAP1, ORC1,
MAD2L1, TRAPPC5, HSCB, RTF2, RPLP1, DDOST, INTS14, SUPV3L1, AAMP, CDIPT, PPP1R7, SNF8, SNRNP40, EEFSEC, NELFA, NUP160, PSMC2, ELP1, CDK11A, EBNA1BP2, MEPCE, CCT5, THOC5, YEATS4, EMC3,
KRABD5, UTP23, PRELID3B, FXN, SMC4, PRPF3, PLRG1, POLR2H, FMC1-LUC7L2, EFL1, PAM16, TIMM23, DDX59, TUBGCP4, PGAM1, EWSR1, HAUS6, SYMPK, POLR1H, LSG1, MED18, NOB1, NUP35, RPL15, TSEN34,
YRDC, NUP88, ORC5, RPAP3, USP39, KAT5, EEF1G, NMT1, NUP98, PPP1CB, PSMD12, POLR3C, SF3B6, SEH1L, IPO13, RPS23, NOL6, TTC4, NFYC, SMG5, AP2S1, RANBP2, USP8, UFL1, TPR,
BARD1, CPSF6, DCLRE1B, EIF2B5, PIK3C3, ELP5, RBM28, TBCC, TSEN2, PAF1, PSMC1, ATR, MCM3, SART1, AFG2A, TAF1B, CACTIN, SRSF6, RAD51, POLR3E, VRK1, TUBGCP5, JAZF1, BANP, MED7,
PRRC2A, ZC3H18, ESF1, COPS4, EIF4B, ACTR10, FAM25G, CCNB1, ACSL3, MPHOSPH10, OPA1, NCAPD2, DDX20, UQCRH, E2F3, NFYB, METTL14, CFAP20, PNKP, POP7, URI1, NUP214, MFAP1, RRP1, DDX51,
IPO11, NOTCH2NLA, GGTLC2, ESS2, EXOSC7, VPS33A, NUP54, FIP1L1, RPL34, POLR2K, HNRNPM, XPO5, DICER1, THAP1, ORC3, INTS13, SKP1, ALYREF, ARPC4, CHMP7, ITGAV, RIOK1, NOL7, NUP58, CSTF1,
DHPS, TXNRD1, NAT10, TSG101, RPP25L, EIF2B4, AKIRIN2, BRAT1, SRP19, PRKRA, NOL11, ELP6, SPCS2, ARGLU1, GET3, MED28, GTF2A1, HGS, UBA5, NDC1, MRPL27, RIOK2, ACTR8, NHP2, PI4KA,
PHAX, AATF, CENPT, RARS1, EFR3A, TBL3, TFIP11, TUBA1C, NUDC, MLST8, POLR3D, FARSA, TIMM9, EIF3M, RGPD6, ARPC3, EXOC1, DDX19A, BRF1, ARHGEF7, RFT1, ROMO1, BAP1, ST20-MTHFS, YAE1,
BUB1, VPS51, TTI1, HYPK, HSPE1-MOB4, SNRPD3, RCL1, NOP9, DDX18, KTI12, PPP6C, MRPL10, NUP155, PSMC4, TIPIN, LRRC37A3, SUMO2, STARD7, RBM17, LSM10, C9orf78, PDAP1, DDX24, EXOC4, TBCE,
ATP6V1C1, PNPT1, CAPZB, PPIE, GTF3C6, MED9, SPDL1, DSN1, MRPL45, HMGN2, MYBBP1A, LSM11, VPS41, RPL7L1, TAF2, XRCC5, GTF3C2, RBMXL1, PELO, DR1, NCAPH, FDXR, PPP1CA, NDUFS5, NBAS,
CCAR1, CCDC144A, ARFRP1, ZZZ3, EMC7, EIF3F, ACIN1, CDK12, THOC3, RPP38, ILF2, SUGP1, SNAPC4, EAF1, AQP7, TAF8, PNISR, MRPS21, MED31, NPM1, MVD, NOL12, DBF4, TICAM2, SKIC8,
DENR, TTC1, TOP1, BRCA2, GPX4, TARS2, IPO7, ATL2, AGAP6, MED21, LINC03124, FAM86B1, PSMG3, CEP192, CENPH, NUBP2, LENG8, GLE1, GET1, TTF2, FLII, CCDC174, CEP43, MBTPS1, GTF3C5,
NOLC1, PTPMT1, SNRPC, TMED2, MCMBP, NUCLEOLIN, PLA2G10, RPS19BP1, MRPL33, UBR5, RRP15, PRKAR1A, PPP2R3C, MRPL53, HAUS3, PKM, UBAP1, METTL3, VHL, HMGCR, EIF5A, RBAK-RBAKDN, U2SURP, LCE1C, PPP1R11,
NAA35, KANSL2, MARS2, CMPK1, GFM1, SURF6, MRPL21, VMA22, PDE4DIP, ERCC2, KAT8, EXOSC10, NPAT, COX17, RNF4, RPL28, CHTF8, MRPL57, MZT1, PSMB1, RBM42, ELL, DDX21, PPARGC1B, PYM1,
CKS1B, TIMM44, CDC26, PFDN5, ZNF559, RPF2, SLC35B1, PSMG2, ZNHIT3, ATP5MF, EEF1B2, CMTR1, SETD1A, SDHD, RTF1, TADA2A, TUBB8, SETD5, RPL30, WTAP, COPS2, TSPYL5, OTOP1, RICTOR, PFDN1,
HJURP, TXNL4B, SRRT, RNPS1, CWF19L2, MRPL12, RPSA, MED20, H3C13, USP7, DDX27, MRPL43, PPP1R15B, MIS12, ANKRD11, VEZT, URB2, CEP131, EMC1, NSMCE2, NUDCD3, NRBP1, MFN2, CCDC59, PCYT1A,
DCTN4, EIF4G1, SPRTN, RBBP4, TELO2, RAD51D, CDC37, PIK3R4, NSMCE3, BCLAF1, VMA12, FAM32A, GTF2H2C, ICE2, MRPS9, HECTD1, ITGB7, PTPA, SASS6, SLC25A3, TOMM20, ORC4, CENPE, PNN, USP14,
EXOC5, MCL1, H3-3A, RMI1, TEX10, ANAPC13, ABCF1, ING3, ANAPC10, PPIL1, METAP2, VPS54, WNK1, ZNG1B, MYH9, HAUS4, CTR9, PPY, RPE, DCTN3, XRCC3, TERF1, CLSPN, EXOSC3, BTBD9,
RPF1, SRPRA, RINT1, NSMCE1, ZNF574, DYNLL1, CHCHD1, NDUFAB1, DDX39B, SRPRB, PRDX1, STRAP, AK6, AGAP5, DIDO1, NELFCD, ARF4, YBX1, OR1E2, EIF1, DIS3, TOE1, DNAJC8, TUBA1B, DNAJA3,
GALP, PDCL3, NSRP1, ERCC3, MRPL38, COG1, ATP5F1B, MTPAP, ICE1, GSTT2B, KRT17, UBIAD1, GJA3, ACTR6, TAF1D, FNTA, 729574, GPHRA, TAF1A, SEC16A, RPRD1B, STRIP1, KNL1, HAUS8, SDAD1,
PSMD8, KLC2, ATP6V1D, RSRC2, MAEA, WDR70, CCDC144NL, RBBP6, FBXO42, PPIL2, CYB5R4, KRTAP5-7, METAP1, TADA3, RPS21, TAF10, NUDT4, TSFM, RAD9A, ATF4, CRLS1, POTEG, EPN3, LTV1, MRPL35,
RTCB, RPL36AL, CTU2, TAF12, ARGFX, ANAPC5, JMJD6, ZNHIT6, RPL41, FTSJ3, ZBTB17, ELOB, DHX36, LIG1, ATP5ME, PTCD3, CYCS, ELMO2, COX7C, BCAR1, MRPL15, TRMT5, ATP6V0D1, RCOR1, CCT7,
GFER, AP2M1, MRGBP, GLRX5, KIF18B, GNL3, DNM1L, GTF2H3, PXN, LARP1, CBLL1, CACNB3, ZNF254, EXOSC9, MRPL4, EP400, CENPC, SLC25A10, COG4, ANKRD20A2P, ZNF492, PLK4, AARS2, CNN2, HLA-C,
DDX6, KRTAP4-2, PDCL, RPN2, SSBP3, MYO1H, GCN1, TTI2, MRPL19, ISG20L2, KANSL1, WWTR1, MYBL2, ATXN10, DDX52, TMX2, RUMY2, VPS16, POP4, GEMIN2, BUD13, H2BC14, RPS27, AHCY, STRN,
MRPL44, URM1, MAGOH, YTHDC1, ATRIP, LMNB1, UBE2L3, RAB1B, CRKL, VPS45, GIT2, ALG1L1P, BET1, POLRMT, GPR17, OIP5, GOLGA8K, NOL8, PDPK1, WDR26, NAA20, ZNG1C, HAMP, VPS18, NUBP1,
RANBP1, E4F1, SLBP, GTF2H1, DDX19B, UXS1, TRA2B, FGFR1OP2, MRPS27, PAK2, PCSK9, TEN1, PPIH, RTRAF, SCAP, NPEPPS, RARS2, OR5K2, TIMM13, TVP23C, ZCRB1, RAB18, PTPN11, PSME1, AAAS,
SUPT4H1, FSAF1, SURF4, HMGB1, MAPK14, EXOSC1, RHOQ, INO80B, DDI2, RAD17, PPRC1, MRPL49, LRPPRC, NDE1, CNEP1R1, RFFL, H2BC13, ACTR3, SMC5, NOM1, TPT1, CENPS, ZBTB35, EXOC2, C1D,
AHCYL1, DHX16, TIMM22, EPOP, VPS35, HIRA, TUBGCP6, WDR25, THG1L, DNAJC9, ATP5F1E, FAF2, SPTLC1, GEMIN7, RNF8, WASL, RTEL1, H2BC6, CINP, MST1, H2BC4, HNRNPR, ZFP69B, UBE2H, UBA52,
MRPL34, CBX1, TM2D1, MAPKAP1, VPS72, MOCS3, WSCD2, XRCC1, ZSWIM7, MRPS35, VPS29, GABPA, FANCF, MRPL41, SLC39A5, ATP5MG, EMC4, DNTTIP2, MRPS12, GTF2F2, SRFBP1, ANAPC15, DCTN1, OR11H1, YAP1,
ATP6V1H, AKR7A3, GMPS, OSTC, SCRT1, COG2, VARS2, RBSN, THAP12, CCS, RRP9, TUBB3, EXOC3, MRPS5, ARID2, C19orf53, MRPS23, SOD2, WDR24, ZRANB2, SERBP1, NSL1, IFT70A, H2AC8, PSAT1,
CENPA, STXBP3, HSD17B12, INTS10, DHX9, SLC7A8, PARS2, BRD2, SUGT1, TBC1D28, TWNK, CENPL, PRDM10, DIMT1, RAD51C, TFAM, BDP1, ATP5F1D, NKAPD1, KRT10, FBXO5, NFKBIE, TEPSIN, MRPL39, COIL,
SP2, BTAF1, IFITM2, BNIP1, VCL, RNF20, SGF29, DPY19L2, EIF5AL1, CEP68, PHF12, CTPS1, COX5A, UBXN4, PSD4, UBE2D3, ARHGAP9, UTP6, KIFC2, TIPRL, KCNJ12, ZNF253, OR7A10, EXOC8, BRD8,
ZBTB39, HCRTR1, PDCD7, FGFR1, CNIH1, GAR1, WDR33, MED27, EEF2KMT, OSBP, CYC1, H2AC20, MT2A, ATP5PB, NOP53, CDK2, TP53RK, KCNC4, LURAP1, TFB2M, DPH2, NUCB1, WDR48, ITGB3, CNOT9,
DDX46, ZNF593, C6orf15, STON1-GTF2A1L, GTF3C1, HOXC10, SCAF4, DPM2, ESCO2, JUN, DUSP1, FANCM, UTP11, WDR7, TMED8, REV1, NAA25, C1QBP, TPRKB, ABHD17A, RBIS, GTF2F1, MRPS6, CSTF3, SEC62,
SPTSSA, TPP2, LCMT1, ACHE, OLFML3, ARF1, ZBTB7A, ACTR5, OR1J1, RNF40, INTS12, TBC1D3F, FIS1, NDUFB4, VPS52, TM2D2, UBALD1, HAO2, SGSM2, GJB4, CAMLG, ZWINT, ARRB1, CRIPTO, GPR61,
UTP25, MRPL18, CDYL, RAB7A, DMKN, HMGA1, NAF1, ZFC3H1, THAP11, TACC3, MRPL55, FOXD4L6, TWF1, MRPL50, NR2C2AP, CADM4, REV3L, TGIF2-RAB5IF, CCNL1, POLQ, TAMALIN, MRPL16, ELP2, LIN52, CFDP1,
H2AC4, MIEF2, POC1A, MRPS7, NUP50, CPNE7, EDAR, RPL17-C18orf32, BTBD17, TPI1, IPO9, UQCRB, INS, NBEAL1, MGAT1, GNB2, NFE2L1, NDUFAF3, MRPS25, COX5B, CNOT2, ACACA, STX4, DDTL, IFNLR1,
TBL1XR1, ODR4, STN1, REXO2, ANLN, LGALS9B, SDHB, BIRC6, NBPF11, OR4F21, NFRKB, OXA1L, ARMC5, COASY, PRKRIP1, KCTD10, AGO1, EPC2, GID4, SAMM50, NASP, SLC25A48, SRRM2, ATP5MC1, GRAMD1A,
NAA30, FANCL, GTF3C4, RAD52, TMEM127, USF2, LARS2, ANKRD52, UBE2O, KDM2A, SARS2, FANCA, ZDHHC17, BCDIN3D, SETD2, PDCD6, UNC50, ADSL, SYT1, ZNF407, OR4K1, EARS2, POLG2, TUBA1A, POMP,
GTF2H2, AUNIP, SDC1, SLX9, KIF20A, TIGD1, SLC9B1, VKORC1L1, KDM8, OR6C6, TAF3, RNF168, C8orf44, RSAD1, ATP5F1C, FRG2, PARN, ZCCHC9, TMEM41B, USP1, NGLY1, ZNF236, RIF1, PRPF18, CARM1,
IMPDH2, MANF, LENG1, GOLGA6A, ADRM1, JHY, EIF5B, LSM14A, DERL2, DMRTA2, UBE2Q1, RITA1, USE1, MYG1, TEKT2, COX6C, ANKS6, YTHDF2, CHTOP, OR1D2, NBPF3, HARS2, CSF2, MCRS1, NBL1,
MTRNR2L1, PGPEP1, CCDC6, MCM10, ENO1, TMEM82, RPL29, SIN3A, CHORDC1, MRPS28, VPS37A, POGZ, SNRNP48, CDC25B, MRPS22, MRPS16, NOPCHAP1, MRPS14, ABHD11, FOXK1, TMSB10, KLHL11, ZNF284, IDH3A, TEDC1,
SHMT1, POTEH, HEXIM1, COX15, NT5C3B, KHDRBS1, ELOC, POTEI, UQCRC2
